CRCGN016_MCF10A.TP53.M_24H:H03
Homo sapiens, Harmonizome dataset Carcinogenome Chemical Perturbation Carcinogenicity Signatures

1-[2,2-dichloro-1-(4-ethylphenyl)ethyl]-4-ethylbenzene 11.39 um perturbation at 24 h in MCF10A.TP53.M (Carcinogenome)

Set type: small molecule perturbation
Association: gene-small molecule perturbation associations by differential expression of gene following small molecule perturbation
Measurement: gene expression by L1000 assay

Increased expression (14):
- C2CD2 (C2 calcium dependent domain containing 2)
- VAV3 (vav guanine nucleotide exchange factor 3)
- HSD17B11 (hydroxysteroid 17-beta dehydrogenase 11)
- TSEN2 (tRNA splicing endonuclease subunit 2)
- NR3C1 (nuclear receptor subfamily 3 group C member 1)
- GATA3 (GATA binding protein 3)
- VGLL4 (vestigial like family member 4)
- CAPN7 (calpain 7)
- EXOC1 (exocyst complex component 1)
- SATB1 (SATB homeobox 1)
- ACAA1 (acetyl-CoA acyltransferase 1)
- MMP1 (matrix metallopeptidase 1)
- HDAC3 (histone deacetylase 3)
- PIK3C2A (phosphatidylinositol-4-phosphate 3-kinase catalytic subunit type 2 alpha)

Decreased expression (26):
PCNA PGAM4 MPC2 SCYL3 TOR1A CDKN1B CIAPIN1 KDM3A IGFBP7 PSME3IP1 TOR1B PIH1D1 MKKS AP5S1 KRT14 KATNB1 TBC1D12 PGK1 PLP2 CAPN2 USP20 KIF14 CUEDC1 CCL23 ADGRG3
SATB2
